CPD001 MCF7 6H-thioguanosine-10.0
Homo sapiens, Enrichr library LINCS L1000 Chem Pert

Set type: genes differentially expressed after treatment with a drug or compound
Resource: https://clue.io/

Up-regulated or higher (29):
- ADH5 (alcohol dehydrogenase 5 (class III), chi polypeptide)
- AHR (aryl hydrocarbon receptor)
- ASMT (acetylserotonin O-methyltransferase)
- BTF3P11 (basic transcription factor 3 pseudogene 11)
- BUB1 (BUB1 mitotic checkpoint serine/threonine kinase)
- C5 (complement C5)
- CCL25 (C-C motif chemokine ligand 25)
- CCND2 (cyclin D2)
- CLDN7 (claudin 7)
- EIF3M (eukaryotic translation initiation factor 3 subunit M)
- FBXL12 (F-box and leucine rich repeat protein 12)
- GOLGA2 (golgin A2)
- GREM2 (gremlin 2, DAN family BMP antagonist)
- GRID2 (glutamate ionotropic receptor delta type subunit 2)
- GUF1 (GTP binding elongation factor GUF1)
- KIRREL1 (kirre like nephrin family adhesion molecule 1)
- LOX (lysyl oxidase)
- NRIP1 (nuclear receptor interacting protein 1)
- NRXN2 (neurexin 2)
- PKP3 (plakophilin 3)
- PLXDC1 (plexin domain containing 1)
- RFX1 (regulatory factor X1)
- RPL31 (ribosomal protein L31)
- SLC22A1 (solute carrier family 22 member 1)
- SMNDC1 (survival motor neuron domain containing 1)
- SPAG7 (sperm associated antigen 7)
- SQLE (squalene epoxidase)
- TRIM13 (tripartite motif containing 13)
- UBQLN2 (ubiquilin 2)

Down-regulated or lower (33):
- AVEN (apoptosis and caspase activation inhibitor)
- EML3 (EMAP like 3)
- GMDS (GDP-mannose 4,6-dehydratase)
- LPAR2 (lysophosphatidic acid receptor 2)
- IFT74 (intraflagellar transport 74)
- HSPH1 (heat shock protein family H (Hsp110) member 1)
- QTGAL (queuosine-tRNA galactosyltransferase)
- MELK (maternal embryonic leucine zipper kinase)
- TFDP1 (transcription factor Dp-1)
- PRDX6 (peroxiredoxin 6)
- DENR (density regulated re-initiation and release factor)
- ACTN2 (actinin alpha 2)
- ZNF787 (zinc finger protein 787)
- STAT5B (signal transducer and activator of transcription 5B)
- TUBB6 (tubulin beta 6 class V)
- CDC16 (cell division cycle 16)
- CCDC40 (coiled-coil domain 40 molecular ruler complex subunit)
- IDH2 (isocitrate dehydrogenase (NADP(+)) 2)
- AP3S2 (adaptor related protein complex 3 subunit sigma 2)
- DEGS1 (delta 4-desaturase, sphingolipid 1)
- DCAKD (dephospho-CoA kinase domain containing)
- IL27RA (interleukin 27 receptor subunit alpha)
- DCPS (decapping enzyme, scavenger)
- LSR (lipolysis stimulated lipoprotein receptor)
- DNAH17 (dynein axonemal heavy chain 17)
- CHD7 (chromodomain helicase DNA binding protein 7)
- ZNHIT3 (zinc finger HIT-type containing 3)
- ABHD2 (abhydrolase domain containing 2, acylglycerol lipase)
- IARS2 (isoleucyl-tRNA synthetase 2, mitochondrial)
- PLEKHH3 (pleckstrin homology, MyTH4 and FERM domain containing H3)
- CAPNS1 (calpain small subunit 1)
- GPATCH3 (G-patch domain containing 3)
- CCL5 (C-C motif chemokine ligand 5)
